# Cloxacillin (sodium)_PANC-1

Organism: Homo sapiens
Source: Harmonizome dataset Tahoe Therapeutics Tahoe 100M Perturbation Atlas
Set type: drug perturbation
Association: gene-drug perturbation associations by differential expression of gene following drug perturbation
Measurement: gene expression by RNA-seq

Cloxacillin (sodium) perturbation in PANC-1 cell line (Tahoe Therapeutics)

Increased expression (100):
- AKAP12 (A-kinase anchoring protein 12)
- SUPT5H (SPT5 homolog, DSIF elongation factor subunit)
- FBL (fibrillarin rRNA 2'-O-methyltransferase)
- HSP90B1 (heat shock protein 90 beta family member 1)
- ZCCHC7 (zinc finger CCHC-type containing 7)
- ZFP36 (ZFP36 zinc finger CCCH-type)
- SAMD4B (sterile alpha motif domain containing 4B)
- APLP2 (amyloid beta precursor like protein 2)
- MYH9 (myosin heavy chain 9)
- NPM1 (nucleophosmin 1)
- AHNAK (AHNAK nucleoprotein)
- ERO1A (endoplasmic reticulum oxidoreductase 1 alpha)
- HSP90AB1 (heat shock protein 90 alpha family class B member 1)
- KCNMA1 (potassium calcium-activated channel subfamily M alpha 1)
- BRD2 (bromodomain containing 2)
- ZSWIM6 (zinc finger SWIM-type containing 6)
- INTS6 (integrator complex subunit 6)
- YBX1 (Y-box binding protein 1)
- AKT2 (AKT serine/threonine kinase 2)
- FNDC3B (fibronectin type III domain containing 3B)
- PLOD2 (procollagen-lysine,2-oxoglutarate 5-dioxygenase 2)
- CTBP2 (C-terminal binding protein 2)
- ANKRD11 (ankyrin repeat domain 11)
- EEF1A1 (eukaryotic translation elongation factor 1 alpha 1)
- SEPTIN9 (septin 9)
- CANX (calnexin)
- P4HA1 (prolyl 4-hydroxylase subunit alpha 1)
- VEGFA (vascular endothelial growth factor A)
- SMG1 (SMG1 nonsense mediated mRNA decay associated PI3K related kinase)
- PCBP2 (poly(rC) binding protein 2)
- FTH1 (ferritin heavy chain 1)
- P4HB (prolyl 4-hydroxylase subunit beta)
- SRRM2 (serine/arginine repetitive matrix 2)
- HSPA9 (heat shock protein family A (Hsp70) member 9)
- HUWE1 (HECT, UBA and WWE domain containing E3 ubiquitin protein ligase 1)
- ARIH1 (ariadne RBR E3 ubiquitin protein ligase 1)
- KDM2A (lysine demethylase 2A)
- ZNF638 (zinc finger protein 638)
- PICALM (phosphatidylinositol binding clathrin assembly protein)
- NUP98 (nucleoporin 98 and 96 precursor)
- PDIA3 (protein disulfide isomerase family A member 3)
- ENO1 (enolase 1)
- EIF4G2 (eukaryotic translation initiation factor 4 gamma 2)
- GAPDH (glyceraldehyde-3-phosphate dehydrogenase)
- HERC4 (HECT and RLD domain containing E3 ubiquitin protein ligase 4)
- PPP6R3 (protein phosphatase 6 regulatory subunit 3)
- UBC (ubiquitin C)
- KTN1 (kinectin 1)
- PTK2 (protein tyrosine kinase 2)
- COPA (coat protein complex I subunit alpha)
- EEF2 (eukaryotic translation elongation factor 2)
- ADM (adrenomedullin)
- RPL3 (ribosomal protein L3)
- CNOT1 (CCR4-NOT transcription complex subunit 1)
- SET (SET nuclear proto-oncogene)
- PDIA6 (protein disulfide isomerase family A member 6)
- CARS1 (cysteinyl-tRNA synthetase 1)
- MSN (moesin)
- PKM (pyruvate kinase M1/2)
- HNRNPU (heterogeneous nuclear ribonucleoprotein U)
- SLC7A11 (solute carrier family 7 member 11)
- AGAP1 (ArfGAP with GTPase domain, ankyrin repeat and PH domain 1)
- EIF4G1 (eukaryotic translation initiation factor 4 gamma 1)
- TPM3 (tropomyosin 3)
- DNAJC5 (DnaJ heat shock protein family (Hsp40) member C5)
- AKAP13 (A-kinase anchoring protein 13)
- HIVEP2 (HIVEP zinc finger 2)
- IGF2BP2 (insulin like growth factor 2 mRNA binding protein 2)
- H1-0 (H1.0 linker histone)
- MTHFD2 (methylenetetrahydrofolate dehydrogenase (NADP+ dependent) 2, methenyltetrahydrofolate cyclohydrolase)
- ERBIN (erbb2 interacting protein)
- RPS2 (ribosomal protein S2)
- HSPA8 (heat shock protein family A (Hsp70) member 8)
- DENND5A (DENN domain containing 5A)
- GOLGB1 (golgin B1)
- PUM1 (pumilio RNA binding family member 1)
- HSPA5 (heat shock protein family A (Hsp70) member 5)
- ZFAND3 (zinc finger AN1-type containing 3)
- WNK1 (WNK lysine deficient protein kinase 1)
- HYOU1 (hypoxia up-regulated 1)
- LARS1 (leucyl-tRNA synthetase 1)
- SFPQ (splicing factor proline and glutamine rich)
- FXR1 (FMR1 autosomal homolog 1)
- CDK13 (cyclin dependent kinase 13)
- TLN1 (talin 1)
- RAB3GAP1 (RAB3 GTPase activating protein catalytic subunit 1)
- CTNNA1 (catenin alpha 1)
- SPTBN1 (spectrin beta, non-erythrocytic 1)
- BRD4 (bromodomain containing 4)
- SQSTM1 (sequestosome 1)
- CALR (calreticulin)
- ANO6 (anoctamin 6)
- PAF1 (PAF1 component of Paf1/RNA polymerase II complex)
- MAP1B (microtubule associated protein 1B)
- SFTPA2 (surfactant protein A2)
- NFE2L1 (NFE2 like bZIP transcription factor 1)
- PUM2 (pumilio RNA binding family member 2)
- ATF3 (activating transcription factor 3)
- PIK3R3 (phosphoinositide-3-kinase regulatory subunit 3)
- FMNL2 (formin like 2)

Decreased expression (100):
VIM, CD44, TMSB10, TM4SF1, SEMA4B, RPS16, ACTN4, RPS24, TMEM123, ACTG1, ITGA2, RTN4, RPL35A, TPT1, CARD18, SLC38A2, MT2A, KLF6, ANXA2, GCNT2, NUCKS1, ITGB1, BMAL2, ADGRG6, TMEM41B,
DHX32, CAV1, PHLDA1, SLC4A7, HNRNPA2B1, FHL2, WWTR1, SLC35F3, SLC16A3, ARHGAP29, ARL6IP1, KLHL5, MYL12B, SPRED2, SMURF1, RPLP2, NCEH1, MYL12A, EGFR, NFE2L2, VDAC1, ITGB5, EIF3K, TUBB, DDAH1,
ABLIM1, ERGIC1, PERP, MCTP1, RAP1B, SMYD3, RPL36A, ZNF217, SDK1, TOP2A, DSTN, OSMR, ODF2L, IL6ST, CBX3, EFNA5, EGR1, TBC1D8, SPRY4, VCL, S100A10, SLC25A5, CD59, RPS21, RPLP0,
KCNQ5, SYTL2, PLAC8, CMSS1, SMAD3, F2RL1, ANGPTL4, CDCP1, IER3, IRF2BP2, PYGB, ZNF292, SPATS2L, UBASH3B, CRYBG1, PRSS23, GPRC5A, CAPZA1, FAM3C, DNMBP, COXFA4L3, FOSL1, HIF1A, RPL38, CHCHD2
